Organism: Homo sapiens
Source: Enrichr library LINCS L1000 Chem Pert
Set type: genes differentially expressed after treatment with a drug or compound
Resource: https://clue.io/

Up-regulated or higher (23):
- ACTL7A (actin like 7A)
- AKTIP (AKT interacting protein)
- ANO10 (anoctamin 10)
- ARID5B (AT-rich interaction domain 5B)
- ATP1A1 (ATPase Na+/K+ transporting subunit alpha 1)
- ATP5F1D (ATP synthase F1 subunit delta)
- BTF3P11 (basic transcription factor 3 pseudogene 11)
- CEP72 (centrosomal protein 72)
- DCAF11 (DDB1 and CUL4 associated factor 11)
- GINS3 (GINS complex subunit 3)
- IDH3A (isocitrate dehydrogenase (NAD(+)) 3 catalytic subunit alpha)
- JPT2 (Jupiter microtubule associated homolog 2)
- LAP3 (leucine aminopeptidase 3)
- NABP1 (nucleic acid binding protein 1)
- NPTN (neuroplastin)
- P2RY14 (purinergic receptor P2Y14)
- P2RY2 (purinergic receptor P2Y2)
- POLD4 (DNA polymerase delta 4, accessory subunit)
- PPFIBP2 (PPFIB scaffold protein 2)
- PPIA (peptidylprolyl isomerase A)
- PTPRC (protein tyrosine phosphatase receptor type C)
- RBCK1 (RANBP2-type and C3HC4-type zinc finger containing 1)
- TM9SF1 (transmembrane 9 superfamily member 1)

Down-regulated or lower (27):
- PGRMC1 (progesterone receptor membrane component 1)
- CAPRIN1 (cell cycle associated protein 1)
- SNTB2 (syntrophin beta 2)
- SKIC2 (SKI2 subunit of superkiller complex)
- LSR (lipolysis stimulated lipoprotein receptor)
- RBM6 (RNA binding motif protein 6)
- ZNHIT6 (zinc finger HIT-type containing 6)
- FBXO11 (F-box protein 11)
- NUP133 (nucleoporin 133)
- ZNF79 (zinc finger protein 79)
- CAPNS1 (calpain small subunit 1)
- ASPN (asporin)
- BIN1 (bridging integrator 1)
- FMO2 (flavin containing dimethylaniline monoxygenase 2)
- ITGB5 (integrin subunit beta 5)
- CDC42 (cell division cycle 42)
- ZNHIT3 (zinc finger HIT-type containing 3)
- NCK2 (NCK adaptor protein 2)
- DENR (density regulated re-initiation and release factor)
- ELAVL4 (ELAV like RNA binding protein 4)
- PIK3R3 (phosphoinositide-3-kinase regulatory subunit 3)
- ZNF787 (zinc finger protein 787)
- SEC61A2 (SEC61 translocon subunit alpha 2)
- G6PC2 (glucose-6-phosphatase catalytic subunit 2)
- AK2 (adenylate kinase 2)
- OXCT1 (3-oxoacid CoA-transferase 1)
- ZNHIT2 (zinc finger HIT-type containing 2)

Gene list: CPC010 PC3 24H-raltitrexed-10.0
